Organism: Homo sapiens
Source: Enrichr library LINCS L1000 Chem Pert Consensus Sigs
Set type: genes differentially expressed after treatment with a drug or compound
Resource: https://maayanlab.cloud/sigcom-lincs/#/Download

Up-regulated or higher (243):
ABCG1, ABI1, ADH5, ADIRF, ADM, AFP, AGTR1, AKR1C1, AKR1C2, ALDH18A1, ALOX5, AOC1, APOBEC3G, AQP3, ARPC3, ATP6V0B, B4GALT4, BEX1, BNIP3L, C2CD2, C3, CA12, CADM1, CALR, CALU,
CAMK2N1, CASP3, CBR1, CD48, CD53, CD74, CDK1, CENPU, CFI, CHEK2, CKS2, CLDND1, CLEC2B, CLIC4, CLINT1, CLTB, CNOT4, COBLL1, COG7, COTL1, COX17, CPB1, CPOX, CPVL, CSTA,
CTSC, CTSD, CTSE, CTSS, CYBA, DAP, DAPK1, DAXX, DCK, DERA, DKK1, DLK1, DMAC2L, DMD, E2F2, EAF2, EIF4E, EPS8, F3, FAM162A, FAM3C, FBXL7, FCGBP, FCHSD2, FEZ1,
FGFR4, FMO5, FRZB, FST, FXYD3, GALNT6, GATA3, GCA, GEM, GMNN, GNAI1, GPNMB, GPX2, GRB7, GSTM3, GYPC, HACD2, HERPUD1, HES1, HEY1, HK2, HLA-DQA1, HLA-DRA, HMGB2, HOXB7,
HPGD, HPRT1, HSPA5, HTRA1, ID2, IER3, IFI16, IFT20, IGFBP2, IL1RN, INA, ISG15, ITGA4, JPT2, KCNS3, LAMP5, LGALS3, LIMA1, LITAF, LOX, LPAR1, LSM5, LSP1, LTBP1, LY86,
LY96, MAN1A1, MANBA, MANSC1, MARCKSL1, MBIP, MDFIC, MDK, MEIS2, MMP9, MNDA, MOXD1, MRPL17, MT1F, MUC5AC, MX1, MXRA5, NEDD9, NEFH, NFATC3, NIT1, NLRP2, NRN1, NT5E, NUDT21,
NUSAP1, P4HA1, PAF1, PAK1, PCNA, PCSK2, PEG10, PEG3, PIGA, PIK3CA, PLA2G4A, PLAT, PLEKHF2, POLE2, PPARD, PPP1CA, PRDX2, PRPS2, PTGES, PTPRN2, PTS, PYGB, QPRT, RAB11A, RAB38,
RAI14, RANBP9, RBBP7, RBM7, RBP1, RCAN1, RGCC, RNASE1, RRP12, RSAD2, S100A8, S100A9, SAR1B, SAT1, SCP2, SEC62, SERPINA1, SERPINA5, SERPINB7, SIAH2, SIK1, SKP1, SLC16A1, SLC16A4, SLC2A1,
SLC35A3, SLC35G2, SLC44A4, SMS, SNAP23, SNAP25, SNRPB, SPTSSA, SST, ST3GAL5, STAU2, STK10, STK17A, STK38L, STMN2, SYT1, TAGLN3, TBC1D9, TBX3, TCEAL1, TCF12, TIMP3, TIPARP, TMEM45A, TMEM50B,
TMSB15A, TMX1, TNC, TOX3, TPBG, TPM4, TRH, TSPAN1, TSPAN13, TSPAN7, VDR, VSNL1, WFS1, WIPF1, ZCCHC10, ZNF274, ZNF331, ZNF652

Down-regulated or lower (245):
AADAC, ABCC5, ABLIM1, ACAA2, ACADVL, ACTA1, ADGRG2, ADGRG6, ADRB2, AGO3, ALDH1A1, AMT, ANKRD1, ANKRD11, ANKRD28, ANXA1, AREG, ARL4A, ASNS, ATP1A2, ATXN7L3B, BAG3, BHMT2, BIN1, CAPN2,
CAPRIN2, CCDC92, CCL18, CCN1, CCNB1, CD40, CD52, CD79A, CDC42SE1, CDK5RAP3, CDKN1A, CHAC1, CHI3L1, CKM, CLC, CLGN, CLIC5, CLK2, COQ8A, CP, CRIP1, CRIP2, CRISP3, CRNN, CSRP3,
CTBP2, CTSZ, CUX2, CXCL1, CXCL3, CXCL8, CYP1B1, DDAH1, DLD, DNAJB6, DPAGT1, DPYSL3, DVL1, DVL3, ECHDC2, ECHDC3, ECHS1, ECM1, EDN3, EIF3A, EIF5A, EMP3, ENO3, ENPEP, EPHB2,
EPS8L2, FADS3, FAM50A, FHIT, FHL1, FKBP11, FMO1, FOXJ3, GAL, GC, GLA, GNA11, GOLGA8A, GPATCH8, GPX3, GSTT1, GZMA, GZMB, HDDC2, HEATR1, HEBP2, HMGB1, HMGCS1, HMGN3, HNRNPA1,
HNRNPDL, HOMER2, HSP90AA1, IKBKE, IL13RA1, IL32, IL7R, INTS3, IPO13, IRAK1, IRS2, KCTD3, KDM5A, KLC1, KLHL41, KLK11, KRT23, LCK, LGALS1, LGALS4, LIMCH1, LPAR2, LPIN1, LRP4, LUC7L3,
MAL, MAPKAPK3, MBOAT7, ME3, MME, MRPS16, MRPS2, MTA1, MTMR11, MYBPC2, MYH2, MYH9, MYL2, MYO5C, MYOT, MZB1, NBPF10, NFIB, NISCH, NKG7, NKTR, NOTCH2NLA, NPIPA1, NT5C2, NUCKS1,
NXN, OGT, OPLAH, PAEP, PCDH9, PCK2, PDE4DIP, PDK4, PDZD2, PDZK1IP1, PFKM, PGD, PHF10, PHYH, PIK3IP1, PILRB, PIP4K2A, PLEKHA5, PLIN2, PLK2, PLSCR3, PLXNB2, PNISR, POSTN, PRUNE2,
PTP4A3, PYCR1, R3HDM2, RALBP1, RBCK1, REG1A, REPIN1, RGS5, RHOBTB3, RHOF, RNF115, RSRP1, RTL8C, RUSC1, RYR1, S100A11, SATB2, SCD, SERPINE2, SERPINI1, SETD5, SFN, SLC25A37, SLC26A2, SLC2A6,
SLC37A4, SLC38A1, SLC4A4, SLC7A11, SLURP1, SMPX, SNRNP70, SOCS2, SOX4, SPINK2, SPP1, SRSF6, STK25, STUB1, STX16, SUN2, SYNCRIP, SYNM, TARDBP, TBL1X, TCP1, TCTA, TGM3, THBS3, TLE2,
TNNI1, TNPO1, TRIM22, TRIP6, TTC39A, TYRP1, UGP2, UPF3A, UPF3B, USP48, UTP3, VCL, WDR6, WIF1, ZBED2, ZKSCAN1, ZNF185, ZNF638, ZNF692, ZNF91

Gene set: SLV-320
